Organism: Homo sapiens
Source: Enrichr library LINCS L1000 Chem Pert
Set type: genes differentially expressed after treatment with a drug or compound
Resource: https://clue.io/

Up-regulated or higher (11):
- ANKRA2 (ankyrin repeat family A member 2)
- ATP6V1D (ATPase H+ transporting V1 subunit D)
- C6orf47 (chromosome 6 open reading frame 47)
- CA14 (carbonic anhydrase 14)
- CASP6 (caspase 6)
- CBLB (Cbl proto-oncogene B)
- DCTN5 (dynactin subunit 5)
- GYG2 (glycogenin 2)
- HRH3 (histamine receptor H3)
- IDH2 (isocitrate dehydrogenase (NADP(+)) 2)
- RAD50 (RAD50 double strand break repair protein)

Down-regulated or lower (70):
- ACTB (actin beta)
- ACTR5 (actin related protein 5)
- ADAM5 (ADAM metallopeptidase domain 5 (pseudogene))
- ADGRE3 (adhesion G protein-coupled receptor E3)
- ALOX12 (arachidonate 12-lipoxygenase, 12S type)
- ALOX12B (arachidonate 12-lipoxygenase, 12R type)
- AMD1 (adenosylmethionine decarboxylase 1)
- AMH (anti-Mullerian hormone)
- ANKHD1 (ankyrin repeat and KH domain containing 1)
- ANKRD27 (ankyrin repeat domain 27)
- ARL1 (ARF like GTPase 1)
- ARMC8 (armadillo repeat containing 8)
- ASNS (asparagine synthetase (glutamine-hydrolyzing))
- ASTN1 (astrotactin 1)
- BACH1 (BTB domain and CNC homolog 1)
- BCAR3 (BCAR3 adaptor protein, NSP family member)
- BCL6 (BCL6 transcription repressor)
- C2CD2 (C2 calcium dependent domain containing 2)
- C7 (complement C7)
- CASP3 (caspase 3)
- CDC16 (cell division cycle 16)
- CES3 (carboxylesterase 3)
- CHD9 (chromodomain helicase DNA binding protein 9)
- CHMP6 (charged multivesicular body protein 6)
- CHRNA4 (cholinergic receptor nicotinic alpha 4 subunit)
- CNOT4 (CCR4-NOT transcription complex subunit 4)
- COA1 (cytochrome c oxidase assembly factor 1)
- DCAKD (dephospho-CoA kinase domain containing)
- DEGS1 (delta 4-desaturase, sphingolipid 1)
- DUSP3 (dual specificity phosphatase 3)
- EED (embryonic ectoderm development)
- ELP1 (elongator acetyltransferase complex subunit 1)
- FAM234B (family with sequence similarity 234 member B)
- FGFR2 (fibroblast growth factor receptor 2)
- FOLH1 (folate hydrolase 1)
- GABRG2 (gamma-aminobutyric acid type A receptor subunit gamma2)
- GDF2 (growth differentiation factor 2)
- GFI1B (growth factor independent 1B transcriptional repressor)
- GK (glycerol kinase)
- GMIP (GEM interacting protein)
- GPX7 (glutathione peroxidase 7)
- GUCY1A2 (guanylate cyclase 1 soluble subunit alpha 2)
- H2AC4 (H2A clustered histone 4)
- HPCA (hippocalcin)
- IKBKE (inhibitor of nuclear factor kappa B kinase subunit epsilon)
- IL1B (interleukin 1 beta)
- IPO9 (importin 9)
- ITGA6 (integrin subunit alpha 6)
- JMJD6 (jumonji domain containing 6, arginine demethylase and lysine hydroxylase)
- KCNK7 (potassium two pore domain channel subfamily K member 7)
- KIFBP (kinesin family binding protein)
- LAGE3 (L antigen family member 3)
- LYRM1 (LYR motif containing 1)
- MYL9 (myosin light chain 9)
- OR2W1 (olfactory receptor family 2 subfamily W member 1)
- OXCT1 (3-oxoacid CoA-transferase 1)
- PAFAH1B3 (platelet activating factor acetylhydrolase 1b catalytic subunit 3)
- PIGH (phosphatidylinositol glycan anchor biosynthesis class H)
- PIP4K2B (phosphatidylinositol-5-phosphate 4-kinase type 2 beta)
- PSME2 (proteasome activator subunit 2)
- PTPRC (protein tyrosine phosphatase receptor type C)
- RAI14 (retinoic acid induced 14)
- REEP4 (receptor accessory protein 4)
- SMYD3 (SET and MYND domain containing 3)
- TGFBR2 (transforming growth factor beta receptor 2)
- TIMM17B (translocase of inner mitochondrial membrane 17B)
- TRAM2 (translocation associated membrane protein 2)
- UBE3B (ubiquitin protein ligase E3B)
- ZC2HC1C (zinc finger C2HC-type containing 1C)
- ZNF862 (zinc finger protein 862)

Gene set: CPC014 VCAP 24H-s1080-10.0
